Gene set: Vemurafenib_NCI-H23
Species: Homo sapiens
Database: Harmonizome dataset Tahoe Therapeutics Tahoe 100M Perturbation Atlas
Description: Vemurafenib perturbation in NCI-H23 cell line (Tahoe Therapeutics)
Set type: drug perturbation
Association: gene-drug perturbation associations by differential expression of gene following drug perturbation
Measurement: gene expression by RNA-seq

Increased expression (100):
TFPI2, HERC4, GFPT1, HSPA8, CAMTA1, INTS6, MACF1, KPNA4, MDGA2, HNRNPA2B1, DST, ANO6, NFAT5, PPP6R3, COPA, SPAG9, RAB7A, HSP90AB1, BZW1, ELL2, ZFC3H1, MARCHF4, TM4SF1, ZCCHC7, KCNMA1,
HIVEP2, OGA, GPHN, NUFIP2, PRKDC, UBR4, HOMER1, NPM1, HSPA5, CRY1, CLTC, KDM7A, GOLGB1, FNIP1, JMJD1C, GNAI3, USP9X, FMNL2, WNT2B, DDX5, TRIO, USP15, CAPRIN2, CUL3, PRELID2,
EIF2AK3, EEF1A1, UBAP2L, WNK1, PMM2, NIPBL, KDM3A, CHD1, RB1CC1, NCKAP1, SPTAN1, ASCC3, ARIH1, TAF1D, SEC31A, PLCB4, SFPQ, ESYT2, STK4, EXOC6B, DCLK1, KCNQ5, GBE1, COPB1, POLR2A,
RAB1A, SPIRE1, ALG13, ZNF800, SLC4A7, PHF3, EIF4G2, DIDO1, MYSM1, PDIA5, CAMKMT, NDEL1, PRPF8, TRA2A, ATF6, RICTOR, USP47, SIPA1L1, WDR43, SND1, EZH2, NOLC1, MON2, GOLT1B, DIP2B

Decreased expression (100):
GAPDH, TMSB10, PTMA, GRAMD1B, VIM, RPS27, IFI6, YBX3, HLA-B, RPS3, RPS8, RPL35A, RPS21, RPL37, EGR1, SLC2A3, ITPR2, PDE10A, RPS19, MCL1, PDE4D, RPL37A, RPL23, RPS6, DENND5B,
FTL, PFN1, AKAP12, RPS29, RPLP1, RPS12, SCD, BASP1, MT2A, NCOA7, TANC2, TPM4, TPI1, RPL31, RPL11, TPM2, ZBTB20, EIF2AK2, RAD51B, ENO1, RPLP2, RPL19, RPL8, RPL36A, GNAS,
RPL36, LOC102724023, RPS10, PTMS, RPL34, RPL26, RPS27A, ZMYND8, EML4, LATS2, RPS15, RPS14, VCL, TPT1, RNF213, KTN1, PARP14, FNDC3B, PTPN12, ATRX, POTEF, WSB1, PABPC1, RPS23, MTHFD1L,
PNPT1, RPL12, CSGALNACT1, MARCKS, IMMP2L, TOP2A, RIMS2, IGF1R, ATP1B3, RPS25, OSMR, RPL35, THSD4, WWOX, NUCKS1, RSF1, RPL32, YWHAB, SHANK2, SMIM44, FLOT1, B2M, RPL28, RPS17, RYR3
